Experiment: Fendrr experiment 207
Species: Mus musculus
Database: LncRNA2Target, expression changes after lncRNA knockdown or overexpression

Genes that go up (121):
- Gm10576 (predicted gene 10576)
- Opn4 (opsin 4 (melanopsin))
- Apol9b (apolipoprotein L 9b)
- Hoxd3 (homeobox D3)
- Lhfpl7 (LHFPL tetraspan subfamily member 7)
- Ptgfr (prostaglandin F receptor)
- Cdh18 (cadherin 18)
- Gm3724 (predicted gene 3724)
- Gm5454 (predicted gene 5454)
- Thsd7b (thrombospondin, type I, domain containing 7B)
- Gm26634 (predicted gene, 26634)
- Mir6991 (microRNA 6991)
- Rsad2 (radical S-adenosyl methionine domain containing 2)
- Ankrd55 (ankyrin repeat domain 55)
- 9030607J07Rik (RIKEN cDNA 9030607J07 gene)
- Gm30292 (predicted gene, 30292)
- Cxcr6 (C-X-C motif chemokine receptor 6)
- Emid1 (EMI domain containing 1)
- Gm15682 (predicted gene 15682)
- Fmo4 (flavin containing monooxygenase 4)
- Or1o3 (olfactory receptor family 1 subfamily O member 3)
- Gm33533 (predicted gene, 33533)
- Gm5092 (predicted gene 5092)
- Klk1b11 (kallikrein 1-related peptidase b11)
- Gm16158 (predicted gene 16158)
- Gm28511 (predicted gene 28511)
- Gm26947 (predicted gene, 26947)
- Hsd11b1 (hydroxysteroid 11-beta dehydrogenase 1)
- Gm11695 (predicted gene 11695)
- Gm13991 (predicted gene 13991)
- Igkv8-24 (immunoglobulin kappa chain variable 8-24)
- 1700047M11Rik (RIKEN cDNA 1700047M11 gene)
- 1700018L02Rik (RIKEN cDNA 1700018L02 gene)
- Cd209g (CD209g antigen)
- Gm15850 (predicted gene 15850)
- A430060F13Rik (RIKEN cDNA A430060F13 gene)
- 9930120I10Rik (RIKEN cDNA 9930120I10 gene)
- Kcnmb2 (potassium large conductance calcium-activated channel, subfamily M, beta member 2)
- Gm32151 (predicted gene, 32151)
- Prrt2 (proline-rich transmembrane protein 2)
- Gm5529 (predicted pseudogene 5529)
- Gm8097 (predicted gene 8097)
- A730035I17Rik (RIKEN cDNA A730035I17 gene)
- Gm13292 (predicted gene 13292)
- Tbc1d4 (TBC1 domain family, member 4)
- Gm7809 (predicted gene 7809)
- Ms4a6d (membrane-spanning 4-domains, subfamily A, member 6D)
- Ankrd52 (ankyrin repeat domain 52)
- Gm20797 (predicted gene, 20797)
- A730013G03Rik (RIKEN cDNA A730013G03 gene)
- Rhox1 (reproductive homeobox 1)
- Cntrobos (centrobin, centrosomal BRCA2 interacting protein, opposite strand)
- Gm10409 (predicted gene 10409)
- Cyp4x1os (cytochrome P450, family 4, subfamily x, polypeptide 1, opposite strand)
- 4930556H04Rik (RIKEN cDNA 4930556H04 gene)
- Gm8894 (predicted gene 8894)
- Gm11517 (predicted gene 11517)
- Gm12196 (predicted gene 12196)
- 9930024M15Rik (RIKEN cDNA 9930024M15 gene)
- Npm3-ps1 (nucleoplasmin 3, pseudogene 1)
- Snord88c (small nucleolar RNA, C/D box 88C)
- Mir6913 (microRNA 6913)
- Atp6v1b1 (ATPase, H+ transporting, lysosomal V1 subunit B1)
- Psenen-ps (presenilin enhancer gamma secretase subunit, pseudogene)
- mt-Atp6 (ATP synthase 6, mitochondrial)
- Gm12267 (predicted gene 12267)
- Gm6750 (predicted gene 6750)
- Gm21451 (predicted gene, 21451)
- H2ac22 (H2A clustered histone 22)
- Gm3807 (predicted gene 3807)
- A330041J22Rik (RIKEN cDNA A330041J22 gene)
- Tmem45a2 (transmembrane protein 45A2)
- Nxpe2 (neurexophilin and PC-esterase domain family, member 2)
- Gm11362 (predicted gene 11362)
- Gm5855 (predicted gene 5855)
- Trim52 (tripartite motif-containing 52)
- Gm5939 (predicted pseudogene 5939)
- Hmgb1-ps1 (high mobility group box 1, pseudogene 1)
- Gm13410 (predicted gene 13410)
- Gm4734 (predicted gene 4734)
- Gm15267 (predicted gene 15267)
- Gm32369 (predicted gene, 32369)
- Clvs1 (clavesin 1)
- Fgf20 (fibroblast growth factor 20)
- Slc9a3 (solute carrier family 9 (sodium/hydrogen exchanger), member 3)
- 1700066B17Rik (RIKEN cDNA 1700066B17 gene)
- Spocd1 (SPOC domain containing 1)
- Gm4875 (predicted gene 4875)
- Mab21l1 (mab-21-like 1)
- Gm12380 (predicted gene 12380)
- Tnfsf10 (tumor necrosis factor (ligand) superfamily, member 10)
- Cel (carboxyl ester lipase)
- Adgre4 (adhesion G protein-coupled receptor E4)
- Gm18225 (predicted gene, 18225)
- H2-Q3 (histocompatibility 2, Q region locus 3)
- A930028O11Rik (RIKEN cDNA A930028O11 gene)
- 4930512B01Rik (RIKEN cDNA 4930512B01 gene)
- BC080695
- Gm12617 (predicted gene 12617)
- Gm39526 (predicted gene, 39526)
- Tktl1 (transketolase-like 1)
- Urad (ureidoimidazoline (2-oxo-4-hydroxy-4-carboxy-5) decarboxylase)
- 2300002M23Rik (RIKEN cDNA 2300002M23 gene)
- Gm18988 (predicted gene, 18988)
- Ccdc22 (coiled-coil domain containing 22)
- Gm9978 (predicted gene 9978)
- E030024N20Rik (RIKEN cDNA E030024N20 gene)
- Mir106b (microRNA 106b)
- Ube2d2b (ubiquitin-conjugating enzyme E2D 2B)
- Gm8420 (predicted gene 8420)
- Il1rl1 (interleukin 1 receptor-like 1)
- 3300005D01Rik (RIKEN cDNA 3300005D01 gene)
- Gm7604 (predicted gene 7604)
- Mir26a-1 (microRNA 26a-1)
- Pla2g2d (phospholipase A2, group IID)
- Rps19-ps5 (ribosomal protein S19, pseudogene 5)
- Gm33178 (predicted gene, 33178)
- Gm21963 (predicted gene, 21963)
- Bhlhe23 (basic helix-loop-helix family, member e23)
- 4930447K03Rik (RIKEN cDNA 4930447K03 gene)
- Ccl5 (C-C motif chemokine ligand 5)

Genes that go down (119):
- 1110028F18Rik (RIKEN cDNA 1110028F18 gene)
- 1700040D17Rik (RIKEN cDNA 1700040D17 gene)
- 1700122O11Rik (RIKEN cDNA 1700122O11 gene)
- 1810012K16Rik (RIKEN cDNA 1810012K16 gene)
- 1810019N24Rik (RIKEN cDNA 1810019N24 gene)
- 2310031A07Rik (RIKEN cDNA 2310031A07 gene)
- 2310039L15Rik (RIKEN cDNA 2310039L15 gene)
- 2310043L19Rik (RIKEN cDNA 2310043L19 gene)
- 2610020F03Rik (RIKEN cDNA 2610020F03 gene)
- 4930570D08Rik (RIKEN cDNA 4930570D08 gene)
- 4930595D18Rik (RIKEN cDNA 4930595D18 gene)
- 4931429L15Rik (RIKEN cDNA 4931429L15 gene)
- 5033404E19Rik (RIKEN cDNA 5033404E19 gene)
- 9530020I12Rik (RIKEN cDNA 9530020I12 gene)
- Aard (alanine and arginine rich domain containing protein)
- Adam32 (a disintegrin and metallopeptidase domain 32)
- Adam9 (ADAM metallopeptidase domain 9)
- B3gnt6 (UDP-GlcNAc:betaGal beta-1,3-N-acetylglucosaminyltransferase 6)
- Best3 (bestrophin 3)
- Bhlha9 (basic helix-loop-helix family, member a9)
- Bsx (brain specific homeobox)
- C030013C21Rik (RIKEN cDNA C030013C21 gene)
- Ccl17 (C-C motif chemokine ligand 17)
- Cd93 (CD93 antigen)
- Cfap161 (cilia and flagella associated protein 161)
- Clec18a (C-type lectin domain family 18, member A)
- Cp (ceruloplasmin)
- Crygd (crystallin, gamma D)
- Cyp2r1 (cytochrome P450, family 2, subfamily r, polypeptide 1)
- Eif1ad8 (eukaryotic translation initiation factor 1A domain containing 8)
- F12 (coagulation factor XII (Hageman factor))
- Gapdh-ps15 (glyceraldehyde-3-phosphate dehydrogenase, pseudogene 15)
- Gja10 (gap junction protein, alpha 10)
- Gm10145 (predicted gene 10145)
- Gm10222 (predicted gene 10222)
- Gm11496 (predicted gene 11496)
- Gm12117 (predicted gene 12117)
- Gm12182 (predicted gene 12182)
- Gm12989 (predicted gene 12989)
- Gm13542 (predicted gene 13542)
- Gm13787 (predicted gene 13787)
- Gm13859 (predicted gene 13859)
- Gm13964 (predicted gene 13964)
- Gm14018 (predicted gene 14018)
- Gm14058 (predicted gene 14058)
- Gm14719 (predicted gene 14719)
- Gm15497 (predicted gene 15497)
- Gm15663 (predicted gene 15663)
- Gm16411 (predicted gene 16411)
- Gm16464 (predicted gene 16464)
- Gm16897 (predicted gene, 16897)
- Gm26550 (predicted gene, 26550)
- Gm2895 (predicted gene 2895)
- Gm30346 (predicted gene, 30346)
- Gm3298 (predicted gene 3298)
- Gm3333 (predicted gene 3333)
- Gm34730 (predicted gene, 34730)
- Gm35161 (predicted gene, 35161)
- Gm3594 (predicted gene 3594)
- Gm36198 (predicted gene, 36198)
- Gm36823 (predicted gene, 36823)
- Gm36862 (predicted gene, 36862)
- Gm371 (predicted pseudogene 371)
- Gm42808 (predicted gene 42808)
- Gm46212 (predicted gene, 46212)
- Gm4742 (predicted gene 4742)
- Gm4977 (predicted gene 4977)
- Gm5511 (predicted gene 5511)
- Gm5619 (predicted gene 5619)
- Gm6055 (predicted gene 6055)
- Gm6190 (predicted gene 6190)
- Gm6855 (predicted gene 6855)
- Gm7542 (predicted gene 7542)
- Gm8674 (predicted gene 8674)
- Gm9506 (predicted gene 9506)
- Gpr12 (G-protein coupled receptor 12)
- Hbq1b (hemoglobin, theta 1B)
- Higd1b (HIG1 domain family, member 1B)
- Hpgds (hematopoietic prostaglandin D synthase)
- Inhbc (inhibin beta-C)
- Irx3os (iroquois homeobox 3, opposite strand)
- Lrrtm1 (leucine rich repeat transmembrane neuronal 1)
- Mbl2 (mannose-binding lectin (protein C) 2)
- Mgat4e (MGAT4 family, member E)
- Mir7664 (microRNA 7664)
- Mir8109 (microRNA 8109)
- Morn5 (MORN repeat containing 5)
- Nacc2 (nucleus accumbens associated 2, BEN and BTB (POZ) domain containing)
- Obox8 (oocyte specific homeobox 8)
- Or8b1c (olfactory receptor family 8 subfamily B member 1C)
- Pcdhb18 (protocadherin beta 18)
- Prnd (prion like protein doppel)
- Prr15 (proline rich 15)
- Pthlh (parathyroid hormone-like peptide)
- Ptprh (protein tyrosine phosphatase receptor type H)
- Rbm43 (RNA binding motif protein 43)
- Rorb (RAR-related orphan receptor beta)
- Rpl21-ps8 (ribosomal protein L21, pseudogene 8)
- Rps10-ps4 (ribosomal protein S10, pseudogene 4)
- Rps15a-ps8 (ribosomal protein S15A, pseudogene 8)
- Septin14 (septin 14)
- Serpina3c (serine (or cysteine) peptidase inhibitor, clade A, member 3C)
- Sla (src-like adaptor)
- Slc51b (solute carrier family 51, beta subunit)
- Slfn3 (schlafen 3)
- Sowaha (sosondowah ankyrin repeat domain family member A)
- Sprn (shadow of prion protein)
- Stra6 (stimulated by retinoic acid gene 6)
- Syce1l (synaptonemal complex central element protein 1 like)
- Tbc1d30 (TBC1 domain family, member 30)
- Tcl1b4 (T cell leukemia/lymphoma 1B, 4)
- Trav6-3 (T cell receptor alpha variable 6-3)
- Tslp (thymic stromal lymphopoietin)
- Tspan7 (tetraspanin 7)
- Tubb4b-ps2 (tubulin, beta 4B class IVB, pseudogene 2)
- Txnrd1 (thioredoxin reductase 1)
- Vcam1 (vascular cell adhesion molecule 1)
- Vmn1r46 (vomeronasal 1 receptor 46)
- Xirp1 (xin actin-binding repeat containing 1)
